Organism: Homo sapiens
Source: Harmonizome dataset LINCS L1000 CMAP Chemical Perturbation Consensus Signatures
Set type: small molecule perturbation
Association: gene-small molecule associations by differential expression of gene following small molecule perturbation
Measurement: gene expression by L1000 assay

Increased expression (249):
GCFC2, UTP14A, XPA, MTPAP, TWNK, DKK1, TGFA, NOP14, NOC3L, LZTFL1, PUS1, MTF2, RPIA, OSGIN2, WDR43, SLC25A37, MICAL2, ZNF202, DUSP13B, EPS8L1, SLC19A1, FOSL1, ZNF593, SETD6, NOP2,
BCL2L1, XYLB, CXCL8, ZNF91, ZNF12, SAMD4A, SPHK1, TTC27, MYC, RBM28, URB2, MRGBP, URB1, KRT38, GTPBP8, SSX3, NIP7, PUM3, SLC66A2, NLE1, ZNHIT6, CEP290, CLDN4, CPPED1, AMD1,
BTBD1, MCMBP, ETS2, ACTR5, CCDC85C, AGR2, MSANTD2, LBR, GNL3, HOXA10, EIF2D, KLHL23, MLH3, REPS1, C12orf43, IGF2BP3, IFT38, LONRF3, NKAPD1, SMAD3, BRIX1, TRIP13, DPH2, PAK1IP1, KNOP1,
SPIN2A, HMBS, CCDC59, THUMPD2, CD1D, CCR8, LYRM4, AHSP, OR7C2, HYDIN, H1-0, CCNJ, UTP20, LILRP2, SLC35G2, ABCC2, MOK, IER3, CUL5, MAK16, RASA2, UNKL, CCN2, GALNT1, RHOF,
HEATR3, ZNF512B, CAMKK2, TACC2, ARIH2, CEP83, SFN, TXNRD3, ATF7, DDX10, DDX47, SNORA21, BASP1, PLA2G2E, GTPBP4, NFKBIE, TOE1, TSSC4, NOP16, CC2D2B, PUS7, MCTP1, PTRH2, CD9, SLIT1,
CPVL, ENTR1, CST8, RRP15, PAXBP1, PNO1, SLC25A15, CD1C, POP7, DPM2, RXYLT1, COQ7, GRWD1, S100P, ALAS2, BBOF1, BHLHE40, ING3, DNAAF5, CCDC170, ZNF37BP, POLR3E, MPG, NBN, AIMP2,
GABRD, GPR12, LAMA1, ZNF711, CRY1, POGLUT2, SLC14A2, PDSS1, BYSL, MTG1, DDX31, SEC31B, FPGS, PLAUR, RRP7A, SLC25A30, EPHA2, EIF3B, PTPN3, SHLD2, FHL3, NFE2L3, CYP24A1, U2SURP, STAMBP,
GEMIN6, PHB2, ZNF276, PDLIM4, DGCR5, FSTL4, MRPL46, GSS, PRR7, PCGF1, PRELID3A, SNRPD1, NPAS2, SKI, ZNF148, PDE4D, ANKRD40, CHD1L, TMEM100, SPRY2, WDR73, AXIN1, NOC4L, KRR1, VSX1,
MED27, ADGRE2, REL, FERRY3, MRPL52, MEPE, DECR2, ZNF197, ZNF696, EXOG, RARB, ADCK2, ESF1, SLC27A2, SRPX2, LIF, GEMIN7, H3C1, DNAJC10, BACE2, DDIT3, RBMS2, PHC2, MNAT1, PAPPA2,
UTP25, DYNC2I1, ELK3, GDNF, TASP1, PCDHA5, CCDC57, PDX1, TAL1, EFHD2, ANKRD28, POLR3C, EEF2KMT, DNAJC2, RHOB, IL5RA, CCDC30, H2AC8, ZBTB20, AGK, SLC35A3, CREB5, EXOSC2, CSTA

Decreased expression (170):
HSD17B4 IK SLC35E2B GLI3 BAHD1 RAP1A ANKS1B ABCA8 PCYOX1L FHOD3 ATP6V0E1 SRP14 RUNX1T1 CXCL12 HSPB3 DDX25 EIF4EBP2 LMAN2 DEPTOR SLC1A1 CDKN1C RFPL1S ECH1 TNNI3 BMPR2
SLC6A16 TBCB NAGK ASS1 IDH1 ANKRD13C-DT CADPS SCAMP2 STOM SCPEP1 MYCN GATM EMC2 SCUBE3 NBR1 RAB5B TADA2A CLIC4 VPS39 HAX1 RALB HECTD3 ADAR WLS TDO2
SLC25A28 SPG21 ZNF671 ARHGAP28 SDC3 MLEC C14orf132 GNAI2 CELSR2 CPT1A ICMT SERPINA5 CYP17A1 RALYL TMED10 CETP RHOA CHAC1 PLPPR4 ASCC3 PDZRN3 CDC25B ANGPTL3 TMEM35A AAMDC
TMEM53 SCARB1 KDM4A SERINC1 TBC1D29P NUPR1 CNGB1 GLS2 G6PC1 ATRN CRYBA2 ADAMTS3 CSNK1G1 HADHB DMXL1 MICU1 ARL4D MAML1 HBP1 JAK1 PNMA3 WASHC5 MYO9A ENPP2 CPEB1
ASAP3 SOX3 PLPPR1 VTCN1 L1CAM ATP5PB BCL9 PLAG1 GBP2 KIDINS220 SPG11 IGSF3 C6orf62 LAPTM4A SPCS1 MTUS2 KLK8 SSBP3 EFCAB14 KDM2A ZNF204P ATP10D KNL1 SSR2 GPR107
CRP NSG1 BTF3P11 TRAPPC6A RIMS3 CALB1 AKR1A1 LGMN RALBP1 RGN PPIP5K1 UBE2L6 HSPA2 SEC31A ADH1B ILRUN RECK CDK2 PRSS12 OSBP TPP1 ACAA2 ACOT13 OLFML3 LHFPL2
MDH1 COX6C PAMR1 SLC13A3 ONECUT1 BORCS6 OVGP1 YBX1 GRIK2 ZMYM3 IQGAP1 CCNA1 PAK6 SOX30 APOL6 GATA4 PRKACA VPS13B CYP11A1 STXBP5L

Gene set: BRD-A41208012
